Silenced gene: CXXC5
Species: Homo sapiens
Database: CM4AI KOLF21J CRISPRi Gene Perturbation Atlas, Harmonizome

Up-regulated genes (206):
ADGRA2, TSPAN11, MAMDC4, RAPSN, ADGRD1, TUBA4B, RGS8, LPAR5, TAFA5, PLPPR4, ANGPTL5, CGN, CDH19, CCR2, HBD, PUDP, ILDR2, SETD2, PRB1, GCM2, ACSS1, FNDC1, CHTF8, GJD4, COL19A1,
IQCF1, MYOZ2, SI, ZMYND15, GBA3, LRRC41, COL20A1, MIXL1, GPR22, MARCOL, DLK2, EDN3, UCHL3, ELFN1, HAVCR1, ALCAM, ZNF804B, CSTA, SLC10A4, VMA12, NEK10, MYL5, LANCL2, ACSM5, TAS2R13,
WDR87, KIF18B, HSF5, OPN5, SLC5A7, NRP1, TFEC, G6PC1, DES, GPR162, BTNL3, WDFY4, TNFRSF10C, PHOX2A, UBE4B, RAB4A, OR10AG1, CYP2C19, NREP, OPALIN, RAD51AP2, SNX10, GJA10, TRIM17, FOXS1,
SIX1, HCRT, POU4F1, OR10A2, GTF3C3, GZMA, DIPK1C, MEP1A, GPALPP1, SLC6A2, UBXN10, ZNF705D, OXER1, LTK, FAM43B, PPIL2, TNIP3, MINDY4B, SPINT3, BTBD16, KLF2, TTLL2, BMP3, SPTBN5, SPAM1,
RHBDL1, NTSR1, C2orf72, CLTCL1, POF1B, PLEKHM3, PCID2, MAN2A1, CALHM4, ZMYND8, TAS2R5, CSPG4, CTSE, LVRN, SLC6A18, CHADL, OR2AT4, SHOX2, PGPEP1L, ROBO4, NFKBID, RGS9BP, ADGRG1, ITGBL1, TMEM176A,
BIRC7, DNAI4, XG, SBF1, KLRF1, CD8B, SERPINC1, TRIR, TMPRSS6, PATE2, LOXL4, CRYGA, TMEM278, DUOXA1, MYBPHL, C17orf113, TBATA, MAJIN, DUSP10, TTC9B, OR8D4, FKBP1C, KLHL12, IL2RG, GNG8,
SMCO3, ATP13A4, APOBEC4, POTEF, KCTD17, SLC28A2, MOGAT3, RAB10, SLC17A8, SLC9C2, SPATA46, P2RX3, ICAM2, DEFB134, MTG2, GAGE10, EPCIP, ADAMTSL4, PANO1, ARMS2, OTOP1, FAM151A, TMEM45B, LDHAL6A, RUFY4,
RCBTB1, ZNF831, ZNF441, EFCAB7, VCX3A, ZNF48, CBX5, PRPH, LBP, PRSS22, DEAF1, PPP1R3A, CHST5, FXYD3, CCL3L3, GLIPR1L2, GALR3, SPATA22, PIK3C2G, TRIM63, POM121, SGCA, NKX3-1, CCS, GRXCR2,
PCDHB9, CYP46A1, SLC34A1, DLX4, TKTL1, UFC1
